Azithromycin (hydrate)_NCI-H23
Homo sapiens, Harmonizome dataset Tahoe Therapeutics Tahoe 100M Perturbation Atlas

Azithromycin (hydrate) perturbation in NCI-H23 cell line (Tahoe Therapeutics)

Set type: drug perturbation
Association: gene-drug perturbation associations by differential expression of gene following drug perturbation
Measurement: gene expression by RNA-seq

Increased expression (100):
- AKAP12 (A-kinase anchoring protein 12)
- TFPI2 (tissue factor pathway inhibitor 2)
- KPNA4 (karyopherin subunit alpha 4)
- HSP90AB1 (heat shock protein 90 alpha family class B member 1)
- NFAT5 (nuclear factor of activated T cells 5)
- MCL1 (MCL1 apoptosis regulator, BCL2 family member)
- ELL2 (elongation factor for RNA polymerase II 2)
- HERC4 (HECT and RLD domain containing E3 ubiquitin protein ligase 4)
- ZSWIM6 (zinc finger SWIM-type containing 6)
- YBX3 (Y-box binding protein 3)
- HSP90AA1 (heat shock protein 90 alpha family class A member 1)
- ATP1B3 (ATPase Na+/K+ transporting subunit beta 3)
- VMP1 (vacuole membrane protein 1)
- RPS12 (ribosomal protein S12)
- TXNRD1 (thioredoxin reductase 1)
- RPS8 (ribosomal protein S8)
- PDLIM5 (PDZ and LIM domain 5)
- NIPBL (NIPBL cohesin loading factor)
- INTS6 (integrator complex subunit 6)
- SMURF2 (SMAD specific E3 ubiquitin protein ligase 2)
- SYNE2 (spectrin repeat containing nuclear envelope protein 2)
- DNAJA1 (DnaJ heat shock protein family (Hsp40) member A1)
- TMEM41B (transmembrane protein 41B)
- ITGA2 (integrin subunit alpha 2)
- NPM1 (nucleophosmin 1)
- RPS2 (ribosomal protein S2)
- MARCHF4 (membrane associated ring-CH-type finger 4)
- HNRNPU (heterogeneous nuclear ribonucleoprotein U)
- SIPA1L1 (signal induced proliferation associated 1 like 1)
- NFE2L2 (NFE2 like bZIP transcription factor 2)
- HOMER1 (homer scaffold protein 1)
- HIVEP2 (HIVEP zinc finger 2)
- RPS29 (ribosomal protein S29)
- YAP1 (Yes1 associated transcriptional regulator)
- KTN1 (kinectin 1)
- NABP1 (nucleic acid binding protein 1)
- CALM2 (calmodulin 2)
- HNRNPA2B1 (heterogeneous nuclear ribonucleoprotein A2/B1)
- FBXO11 (F-box protein 11)
- SPRED2 (sprouty related EVH1 domain containing 2)
- CDK17 (cyclin dependent kinase 17)
- DCBLD2 (discoidin, CUB and LCCL domain containing 2)
- RPS3 (ribosomal protein S3)
- IPO7 (importin 7)
- RPS7 (ribosomal protein S7)
- PITPNC1 (phosphatidylinositol transfer protein cytoplasmic 1)
- CHD1 (chromodomain helicase DNA binding protein 1)
- JMJD1C (jumonji domain containing 1C)
- MYPN (myopalladin)
- CAPRIN2 (caprin family member 2)
- NRG1 (neuregulin 1)
- NR4A2 (nuclear receptor subfamily 4 group A member 2)
- EXT1 (exostosin glycosyltransferase 1)
- PABPC1 (poly(A) binding protein cytoplasmic 1)
- RPS10 (ribosomal protein S10)
- TM4SF1 (transmembrane 4 L six family member 1)
- RPL21 (ribosomal protein L21)
- TPT1 (tumor protein, translationally-controlled 1)
- SFPQ (splicing factor proline and glutamine rich)
- EIF2AK2 (eukaryotic translation initiation factor 2 alpha kinase 2)
- IFI6 (interferon alpha inducible protein 6)
- NR4A3 (nuclear receptor subfamily 4 group A member 3)
- RRM2 (ribonucleotide reductase regulatory subunit M2)
- PRPF38B (pre-mRNA processing factor 38B)
- BRD2 (bromodomain containing 2)
- TPI1 (triosephosphate isomerase 1)
- FERMT2 (FERM domain containing kindlin 2)
- R3HDM2 (R3H domain containing 2)
- SEMA3C (semaphorin 3C)
- CTTNBP2NL (CTTNBP2 N-terminal like)
- DSCAM (DS cell adhesion molecule)
- STC1 (stanniocalcin 1)
- MDGA2 (MAM domain containing glycosylphosphatidylinositol anchor 2)
- RCOR1 (REST corepressor 1)
- RPL23 (ribosomal protein L23)
- RPS17 (ribosomal protein S17)
- ASPH (aspartate beta-hydroxylase)
- KLF7 (KLF transcription factor 7)
- HNRNPM (heterogeneous nuclear ribonucleoprotein M)
- CD164 (CD164 molecule)
- MYO10 (myosin X)
- SNAP25 (synaptosome associated protein 25)
- PDE4B (phosphodiesterase 4B)
- RPS23 (ribosomal protein S23)
- RPL37A (ribosomal protein L37a)
- SLC25A3 (solute carrier family 25 member 3)
- GPHN (gephyrin)
- TRIM59 (tripartite motif containing 59)
- CSNK1A1 (casein kinase 1 alpha 1)
- STAU1 (staufen double-stranded RNA binding protein 1)
- TEAD1 (TEA domain transcription factor 1)
- C6orf62 (chromosome 6 open reading frame 62)
- PNN (pinin, desmosome associated protein)
- PRRC2C (proline rich coiled-coil 2C)
- HSPH1 (heat shock protein family H (Hsp110) member 1)
- RNF145 (ring finger protein 145)
- PLCB4 (phospholipase C beta 4)
- REL (REL proto-oncogene, NF-kB subunit)
- STAT1 (signal transducer and activator of transcription 1)
- BIRC3 (baculoviral IAP repeat containing 3)

Decreased expression (100):
- GAPDH (glyceraldehyde-3-phosphate dehydrogenase)
- ERO1A (endoplasmic reticulum oxidoreductase 1 alpha)
- ITPR2 (inositol 1,4,5-trisphosphate receptor type 2)
- HSP90B1 (heat shock protein 90 beta family member 1)
- TANC2 (tetratricopeptide repeat, ankyrin repeat and coiled-coil containing 2)
- COPA (coat protein complex I subunit alpha)
- HSPA5 (heat shock protein family A (Hsp70) member 5)
- ZCCHC7 (zinc finger CCHC-type containing 7)
- VIM (vimentin)
- SCD (stearoyl-CoA desaturase)
- TMSB10 (thymosin beta 10)
- SHANK2 (SH3 and multiple ankyrin repeat domains 2)
- EEF2 (eukaryotic translation elongation factor 2)
- RAD51B (RAD51 paralog B)
- AFF3 (ALF transcription elongation factor 3)
- PTMA (prothymosin alpha)
- CSDE1 (cold shock domain containing E1)
- THSD4 (thrombospondin type 1 domain containing 4)
- EGFR (epidermal growth factor receptor)
- RSF1 (remodeling and spacing factor 1)
- ATXN1 (ataxin 1)
- P4HB (prolyl 4-hydroxylase subunit beta)
- ZBTB20 (zinc finger and BTB domain containing 20)
- CANX (calnexin)
- KCNMA1 (potassium calcium-activated channel subfamily M alpha 1)
- TAS2R14 (taste 2 receptor member 14)
- PYGL (glycogen phosphorylase L)
- KDM2A (lysine demethylase 2A)
- RNF213 (ring finger protein 213)
- MTHFD1L (methylenetetrahydrofolate dehydrogenase (NADP+ dependent) 1 like)
- RPL35A (ribosomal protein L35a)
- NCOA7 (nuclear receptor coactivator 7)
- DDX17 (DEAD-box helicase 17)
- CCT4 (chaperonin containing TCP1 subunit 4)
- PHLDB2 (pleckstrin homology like domain family B member 2)
- POTEF (POTE ankyrin domain family member F)
- IGF2 (insulin like growth factor 2)
- AKAP9 (A-kinase anchoring protein 9)
- PDE10A (phosphodiesterase 10A)
- MON2 (MON2 regulator of endosome-to-Golgi trafficking)
- BIRC6 (baculoviral IAP repeat containing 6)
- PKM (pyruvate kinase M1/2)
- FTH1 (ferritin heavy chain 1)
- LMAN1 (lectin, mannose binding 1)
- IMMP2L (inner mitochondrial membrane peptidase subunit 2)
- RYR3 (ryanodine receptor 3)
- PDIA3 (protein disulfide isomerase family A member 3)
- OSMR (oncostatin M receptor)
- ENO1 (enolase 1)
- KIRREL1 (kirre like nephrin family adhesion molecule 1)
- CALR (calreticulin)
- AGAP1 (ArfGAP with GTPase domain, ankyrin repeat and PH domain 1)
- GFPT1 (glutamine--fructose-6-phosphate transaminase 1)
- MARCKS (myristoylated alanine rich protein kinase C substrate)
- EML4 (EMAP like 4)
- HELZ (helicase with zinc finger)
- USP34 (ubiquitin specific peptidase 34)
- EGR1 (early growth response 1)
- PTK2 (protein tyrosine kinase 2)
- CAMKMT (calmodulin-lysine N-methyltransferase)
- HDGF (heparin binding growth factor)
- GNAS (GNAS complex locus)
- PFN1 (profilin 1)
- KPNB1 (karyopherin subunit beta 1)
- RERE (arginine-glutamic acid dipeptide repeats)
- COPB2 (coat protein complex I subunit beta 2)
- BBX (BBX high mobility group box domain containing)
- MAP4 (microtubule associated protein 4)
- PHF21A (PHD finger protein 21A)
- NCOR1 (nuclear receptor corepressor 1)
- HMGA2 (high mobility group AT-hook 2)
- FMN1 (formin 1)
- RBPJ (recombination signal binding protein for immunoglobulin kappa J region)
- WDR45B (WD repeat domain 45B)
- CAMTA1 (calmodulin binding transcription activator 1)
- ARFGEF2 (ARF guanine nucleotide exchange factor 2)
- SBF2 (SET binding factor 2)
- EPAS1 (endothelial PAS domain protein 1)
- ATP5F1B (ATP synthase F1 subunit beta)
- SMAD3 (SMAD family member 3)
- TMEM165 (transmembrane protein 165)
- HLA-B (major histocompatibility complex, class I, B)
- ATRX (ATRX chromatin remodeler)
- BAZ2A (bromodomain adjacent to zinc finger domain 2A)
- PREPL (prolyl endopeptidase like)
- RAB7A (RAB7A, member RAS oncogene family)
- ZNF148 (zinc finger protein 148)
- PTPRN2 (protein tyrosine phosphatase receptor type N2)
- FCHSD2 (FCH and double SH3 domains 2)
- SRRM2 (serine/arginine repetitive matrix 2)
- ASH1L (ASH1 like histone lysine methyltransferase)
- YBX1 (Y-box binding protein 1)
- ENOSF1 (enolase superfamily member 1)
- LDHA (lactate dehydrogenase A)
- SENP6 (SUMO specific peptidase 6)
- TPM4 (tropomyosin 4)
- EHBP1 (EH domain binding protein 1)
- ZNF207 (zinc finger protein 207)
- MORF4L2 (mortality factor 4 like 2)
- PDIA6 (protein disulfide isomerase family A member 6)
